alpha-estradiol-122
Homo sapiens, Harmonizome dataset CMAP Signatures of Differentially Expressed Genes for Small Molecules

Set type: small molecule perturbation
Association: gene-small molecule associations by differential expression of gene following small molecule perturbation
Measurement: gene expression by microarray

Increased expression (99):
DUS2, UTRN, STAB1, IFIT2, PDXK, DGUOK, SLC25A28, GOLGB1, SLC38A12, SPSB3, KLK8, HR, AQP2, BRAP, PEX10, PLK3, MRPS15, ZER1, BBC3, LAIR2, LDLR, RAB3GAP1, PRELP, DECR2, NIPAL2,
FOXRED2, SFI1, IGHM, IKZF1, PHF7, FUT6, BPHL, GRAMD1B, E2F3, MYO9B, CEACAM4, KCNJ5, DAPP1, TLN2, ZBTB22, MUL1, ASCL1, HIF1AN, ARHGEF38, FKBP2, CLDN15, WHR1, CENPF, STRA6, METTL25B,
PRRC2A, FGD1, DTNA, H3C8, RNPEPL1, SAG, CEP68, PF4, ADAM12, MIA2, BMAL1, ACBD4, GREB1L, HOXB1, ACOT11, ARVCF, EGR4, AQP3, ZNF562, MT1HL1, MT3, EXOC7, KRT38, TSN, TPMT,
PRB1, SOCS3, GPX2, CEACAM5, LOC729164, TIMP3, ALDH4A1, CA7, PLCXD1, MAP4, TMEM176A, ZNHIT2, PIN1, RIPPLY3, TRNAU1AP, AFF2, PIK3IP1, SLC41A3, IDH3G, TGM2, ZNF609, STN1, PIGR, SEZ6L

Decreased expression (99):
- YARS2 (tyrosyl-tRNA synthetase 2)
- IL15RA (interleukin 15 receptor subunit alpha)
- SERINC5 (serine incorporator 5)
- PLK1 (polo like kinase 1)
- HOXA5 (homeobox A5)
- RAMP3 (receptor activity modifying protein 3)
- NSD1 (nuclear receptor binding SET domain protein 1)
- CDR2 (cerebellar degeneration related protein 2)
- PGP (phosphoglycolate phosphatase)
- RAD54L (RAD54 like)
- TTC4 (tetratricopeptide repeat domain 4)
- YIPF5 (Yip1 domain family member 5)
- SLC6A13 (solute carrier family 6 member 13)
- HOXB2 (homeobox B2)
- OVOL1 (ovo like transcriptional repressor 1)
- FAM50B (family with sequence similarity 50 member B)
- ODAD2 (outer dynein arm docking complex subunit 2)
- FBXO31 (F-box protein 31)
- ATXN2 (ataxin 2)
- FBXO46 (F-box protein 46)
- GDF3 (growth differentiation factor 3)
- GPRIN2 (G protein regulated inducer of neurite outgrowth 2)
- IRX4 (iroquois homeobox 4)
- GRPR (gastrin releasing peptide receptor)
- CIC (capicua transcriptional repressor)
- WDR13 (WD repeat domain 13)
- FGF6 (fibroblast growth factor 6)
- PCNP (PEST proteolytic signal containing nuclear protein)
- CRBN (cereblon)
- SLC39A7 (solute carrier family 39 member 7)
- FSD1 (fibronectin type III and SPRY domain containing 1)
- CLCF1 (cardiotrophin like cytokine factor 1)
- ELMO3 (engulfment and cell motility 3)
- SLC27A5 (solute carrier family 27 member 5)
- TOPBP1 (DNA topoisomerase II binding protein 1)
- TAF2 (TATA-box binding protein associated factor 2)
- TRAF5 (TNF receptor associated factor 5)
- RNF138 (ring finger protein 138)
- HMGB3P1 (high mobility group box 3 pseudogene 1)
- VPS35L (VPS35 endosomal protein sorting factor like)
- PELP1 (proline, glutamate and leucine rich protein 1)
- DAO (D-amino acid oxidase)
- ADGRG6 (adhesion G protein-coupled receptor G6)
- SCD5 (stearoyl-CoA desaturase 5)
- DHDDS (dehydrodolichyl diphosphate synthase subunit)
- DNAJB6 (DnaJ heat shock protein family (Hsp40) member B6)
- QDPR (quinoid dihydropteridine reductase)
- ZSCAN5A (zinc finger and SCAN domain containing 5A)
- PAFAH1B2 (platelet activating factor acetylhydrolase 1b catalytic subunit 2)
- SPDL1 (spindle apparatus coiled-coil protein 1)
- TVP23B (trans-golgi network vesicle protein 23 homolog B)
- GUCA1B (guanylate cyclase activator 1B)
- TSC22D1 (TSC22 domain family member 1)
- NBAS (NBAS subunit of NRZ tethering complex)
- PRPF38B (pre-mRNA processing factor 38B)
- TFCP2L1 (transcription factor CP2 like 1)
- DVL1 (dishevelled segment polarity protein 1)
- SPIDR (scaffold protein involved in DNA repair)
- SNAI2 (snail family transcriptional repressor 2)
- TGFBR1 (transforming growth factor beta receptor 1)
- DAGLA (diacylglycerol lipase alpha)
- RIPK4 (receptor interacting serine/threonine kinase 4)
- KLHL25 (kelch like family member 25)
- SLC35E3 (solute carrier family 35 member E3)
- GOLM1 (golgi membrane protein 1)
- TAC3 (tachykinin precursor 3)
- PCOTH (prostate and testis expressed opposite C1QTNF9B and MIPEP)
- SEC24B (SEC24 homolog B, COPII component)
- CEP192 (centrosomal protein 192)
- ZNF217 (zinc finger protein 217)
- BACE1 (beta-secretase 1)
- RPL11 (ribosomal protein L11)
- LMTK1 (lemur tail kinase 1)
- TSPAN32 (tetraspanin 32)
- CCDC6 (coiled-coil domain containing 6)
- MIR22HG (MIR22 host gene)
- LEFTY1 (left-right determination factor 1)
- LGMN (legumain)
- EXOSC10 (exosome component 10)
- SLC25A24 (solute carrier family 25 member 24)
- CHGB (chromogranin B)
- GPR21 (G protein-coupled receptor 21)
- TCTN1 (tectonic family member 1)
- EYA2 (EYA transcriptional coactivator and phosphatase 2)
- DENND6B (DENN domain containing 6B)
- TIPRL (TOR signaling pathway regulator)
- AIDA (axin interactor, dorsalization associated)
- ARHGAP10 (Rho GTPase activating protein 10)
- NHEJ1 (non-homologous end joining factor 1)
- ITIH2 (inter-alpha-trypsin inhibitor heavy chain 2)
- FUBP3 (far upstream element binding protein 3)
- MXI1 (MAX interactor 1, dimerization protein)
- NFE2L2 (NFE2 like bZIP transcription factor 2)
- UNC93B1 (unc-93B1 regulator of TLR signaling)
- DENND2B (DENN domain containing 2B)
- GFPT2 (glutamine--fructose-6-phosphate transaminase 2)
- INTS8 (integrator complex subunit 8)
- PRPH (peripherin)
- SH2D4A (SH2 domain containing 4A)
